# CPC019 MCF7 24H-BRD-K34092011-10.0

Organism: Homo sapiens
Source: Enrichr library LINCS L1000 Chem Pert
Set type: genes differentially expressed after treatment with a drug or compound
Resource: https://clue.io/

Up-regulated or higher (39):
ACOT9, ADCYAP1, ADH5, AKIRIN2-AS1, ARID4B, ART3, BATF, CCDC144A, CDC20, CEP85, CLN8, DCK, EPB41L1, EPS15, EPS8L2, FAM149B1, FAM153A, FAM50A, FGA, FRMPD4, GTPBP8, H2BC21, HESX1, HIC2, IDUA,
IGF1R, L1CAM, LDB3, NALF1, NR0B1, PLS1, PODNL1, PRPF18, PRR5, PSORS1C2, SNX6, TDRD3, ULK2, USP14

Down-regulated or lower (18):
ADAM5, ALDH9A1, ANKRD12, CCHCR1, CLDN18, COASY, DDOST, DUSP4, GABRQ, GFI1B, GNRHR, GRID2, IGFBP3, INPP1, LSR, MNAT1, TRIM13, TSPAN6
